Set: Monocrotaline_NCI-H2347
Species: Homo sapiens
Database: Harmonizome dataset Tahoe Therapeutics Tahoe 100M Perturbation Atlas
Description: Monocrotaline perturbation in NCI-H2347 cell line (Tahoe Therapeutics)
Set type: drug perturbation
Association: gene-drug perturbation associations by differential expression of gene following drug perturbation
Measurement: gene expression by RNA-seq

Increased expression (100):
- FN1 (fibronectin 1)
- NPM1 (nucleophosmin 1)
- HSP90B1 (heat shock protein 90 beta family member 1)
- HSP90AB1 (heat shock protein 90 alpha family class B member 1)
- ASPH (aspartate beta-hydroxylase)
- NDRG1 (N-myc downstream regulated 1)
- MYH9 (myosin heavy chain 9)
- NAMPT (nicotinamide phosphoribosyltransferase)
- FNDC3B (fibronectin type III domain containing 3B)
- CTNNB1 (catenin beta 1)
- TPM3 (tropomyosin 3)
- EIF4G2 (eukaryotic translation initiation factor 4 gamma 2)
- HSP90AA1 (heat shock protein 90 alpha family class A member 1)
- UBC (ubiquitin C)
- TOP2A (DNA topoisomerase II alpha)
- DSPP (dentin sialophosphoprotein)
- HSPA8 (heat shock protein family A (Hsp70) member 8)
- PTK2 (protein tyrosine kinase 2)
- LAMC2 (laminin subunit gamma 2)
- MSN (moesin)
- CTNNA1 (catenin alpha 1)
- EEF1A1 (eukaryotic translation elongation factor 1 alpha 1)
- DSCAM (DS cell adhesion molecule)
- PABPC1 (poly(A) binding protein cytoplasmic 1)
- ERO1A (endoplasmic reticulum oxidoreductase 1 alpha)
- TBL1XR1 (TBL1X/Y related 1)
- TMSB4X (thymosin beta 4 X-linked)
- TXNRD1 (thioredoxin reductase 1)
- FXR1 (FMR1 autosomal homolog 1)
- ENO1 (enolase 1)
- ELL2 (elongation factor for RNA polymerase II 2)
- HNRNPA2B1 (heterogeneous nuclear ribonucleoprotein A2/B1)
- ADAM9 (ADAM metallopeptidase domain 9)
- SQSTM1 (sequestosome 1)
- LDHA (lactate dehydrogenase A)
- APLP2 (amyloid beta precursor like protein 2)
- TRIO (trio Rho guanine nucleotide exchange factor)
- RAD21 (RAD21 cohesin complex component)
- HNRNPA1 (heterogeneous nuclear ribonucleoprotein A1)
- TFG (trafficking from ER to golgi regulator)
- UBA6 (ubiquitin like modifier activating enzyme 6)
- HMGB2 (high mobility group box 2)
- PAPOLA (poly(A) polymerase alpha)
- ITGB1 (integrin subunit beta 1)
- PGK1 (phosphoglycerate kinase 1)
- CALM2 (calmodulin 2)
- DCBLD2 (discoidin, CUB and LCCL domain containing 2)
- NAV2 (neuron navigator 2)
- FAM13A (family with sequence similarity 13 member A)
- PPP2R2A (protein phosphatase 2 regulatory subunit Balpha)
- YWHAZ (tyrosine 3-monooxygenase/tryptophan 5-monooxygenase activation protein zeta)
- ZNF292 (zinc finger protein 292)
- ITGA2 (integrin subunit alpha 2)
- RPS2 (ribosomal protein S2)
- TNIP1 (TNFAIP3 interacting protein 1)
- UBR5 (ubiquitin protein ligase E3 component n-recognin 5)
- NCKAP1 (NCK associated protein 1)
- CCNL1 (cyclin L1)
- FHIT (fragile histidine triad diadenosine triphosphatase)
- ANLN (anillin, actin binding protein)
- DHX9 (DExH-box helicase 9)
- CLINT1 (clathrin interactor 1)
- RYBP (RING1 and YY1 binding protein)
- ARRDC3 (arrestin domain containing 3)
- PRRC2C (proline rich coiled-coil 2C)
- PCBP2 (poly(rC) binding protein 2)
- HNRNPDL (heterogeneous nuclear ribonucleoprotein D like)
- MYO6 (myosin VI)
- MYL6 (myosin light chain 6)
- KTN1 (kinectin 1)
- PDIA6 (protein disulfide isomerase family A member 6)
- ERRFI1 (ERBB receptor feedback inhibitor 1)
- DNAJC5 (DnaJ heat shock protein family (Hsp40) member C5)
- NFKB1 (nuclear factor kappa B subunit 1)
- AHNAK (AHNAK nucleoprotein)
- MKI67 (marker of proliferation Ki-67)
- MSMO1 (methylsterol monooxygenase 1)
- DSTN (destrin, actin depolymerizing factor)
- SET (SET nuclear proto-oncogene)
- RSRC2 (arginine and serine rich coiled-coil 2)
- LYN (LYN proto-oncogene, Src family tyrosine kinase)
- TMF1 (TATA element modulatory factor 1)
- CD46 (CD46 molecule)
- LRRFIP2 (LRR binding FLII interacting protein 2)
- RPL3 (ribosomal protein L3)
- CENPF (centromere protein F)
- RPS18 (ribosomal protein S18)
- NUP58 (nucleoporin 58)
- HIF1A (hypoxia inducible factor 1 subunit alpha)
- G3BP2 (G3BP stress granule assembly factor 2)
- STAT1 (signal transducer and activator of transcription 1)
- SFPQ (splicing factor proline and glutamine rich)
- MACF1 (microtubule actin crosslinking factor 1)
- GOLGA4 (golgin A4)
- SPAG9 (sperm associated antigen 9)
- CKAP5 (cytoskeleton associated protein 5)
- WAC (WW domain containing adaptor with coiled-coil)
- MDM2 (MDM2 proto-oncogene)
- SOD2 (superoxide dismutase 2)
- MATR3 (matrin 3)

Decreased expression (100):
FTL, TMSB10, GAPDH, ACTG1, RPL35A, IGFBP3, PTMA, RPLP1, RPL34, IFITM1, SOX4, CSTB, IFI6, RPS19, IFITM3, RPLP2, SMURF1, FTH1, IFI27, SAMD4A, MT2A, CD55, HLA-A, BASP1, HMGA1,
LMO7, VIM, ISG15, GNAS, LIMCH1, RAB7A, S100A9, EXT1, TMEM165, RPS29, FBXL2, TPT1, RASAL2, EIF1, WSB1, RPL36, EGR1, TPI1, MYO1E, ABL2, S100A10, RPS13, ZSWIM6, LOC112694756, RPL23,
ARHGAP20, RPL31, RPS27, RPL36AL, SACK1A, CRABP2, S100A6, SH3RF1, SH3KBP1, OCLN, ARF1, UBE2H, MAP3K13, EFNA5, EGFR, BLZF1, CDK13, INPP4B, IFI16, NPEPPS, RNF213, HSPB1, RPS14, RPS3, COXFA4L3,
SEC22A, FBXO11, TBCA, RRBP1, HLA-B, RPS8, ARID4B, F3, RPS16, CLDN4, NRP1, HLA-E, OSMR, MX2, RALA, MCU, ARIH1, TMEM263, PALLD, KDM2A, RPL8, HERC4, RAB1A, ANKRD17, UBAP1
